oxolinic acid-1419
Homo sapiens, Harmonizome dataset CMAP Signatures of Differentially Expressed Genes for Small Molecules

Set type: small molecule perturbation
Association: gene-small molecule associations by differential expression of gene following small molecule perturbation
Measurement: gene expression by microarray

Increased expression (98):
ACTC1 ADAM10 AIMP2 ALDOB ANKRD12 AP1S1 ARSB ASF1A ATAD2B ATG4B ATP11A ATP2C1 ATP6V0E1 AURKA BBIP1 C21orf91 CAND1 CCR2 CD84 CD86 CDC42SE1 CDC5L CENPI COX11 CRYBG3
CUL4B CUL5 DDX3X DHX29 DNAJB4 EEF1D EEF1E1 EFR3B EIF5B ETNK1 FGFR2 GHRHR GIN1 GLRX GRSF1 H4C11 HFE HMGN5 HSP90B1 IDI2-AS1 IER3IP1 JAK2 KLF6 LDOC1 LMAN1
MAGOH2P MTMR12 MTMR3 NEDD9 NMD3 NOP16 NUCKS1 OPHN1 PARVA PBX2 PCGF2 PCSK6 PDCD2 PGK1 PLIN2 PMCH PPP1R7 PRRC2C RAB2A RHEB RPAIN RPL14 RPL27A RPL37A RPL38
RPLP2 RPS11 SH3GL3 SLC15A2 SMPD1 SRSF1 STAM2 SUB1 SYNJ2 TCP11L1 TCTN2 TFG TMSB4Y TPMT TRAM1 TRIM25 TXN UGT2B15 UTP18 VDAC3 YLPM1 ZNF747 ZNF770

Decreased expression (98):
- ABHD17A (abhydrolase domain containing 17A, depalmitoylase)
- ADGRE5 (adhesion G protein-coupled receptor E5)
- ADRM1 (ADRM1 26S proteasome ubiquitin receptor)
- ANXA6 (annexin A6)
- ARFGAP2 (ARF GTPase activating protein 2)
- ARFIP2 (ARF interacting protein 2)
- ARHGAP4 (Rho GTPase activating protein 4)
- ASB6 (ankyrin repeat and SOCS box containing 6)
- ASL (argininosuccinate lyase)
- ATP8B1 (ATPase phospholipid transporting 8B1)
- AZU1 (azurocidin 1)
- BANF1 (barrier to autointegration nuclear assembly factor 1)
- BCKDHA (branched chain keto acid dehydrogenase E1 subunit alpha)
- BCL7C (BAF chromatin remodeling complex subunit BCL7C)
- BCORL1 (BCL6 corepressor like 1)
- BRPF1 (bromodomain and PHD finger containing 1)
- C1orf216 (chromosome 1 open reading frame 216)
- CAPN15 (calpain 15)
- CD151 (CD151 molecule (Raph blood group))
- CD81 (CD81 molecule)
- CHST12 (carbohydrate sulfotransferase 12)
- CLDN15 (claudin 15)
- CLPB (ClpB family mitochondrial disaggregase)
- CNPY3 (canopy FGF signaling regulator 3)
- CSK (C-terminal Src kinase)
- CYC1 (cytochrome c1)
- DGKZ (diacylglycerol kinase zeta)
- DNM1 (dynamin 1)
- DPM3 (dolichyl-phosphate mannosyltransferase subunit 3, regulatory)
- DUS1L (dihydrouridine synthase 1 like)
- E2F8 (E2F transcription factor 8)
- EFHD2 (EF-hand domain family member D2)
- ELANE (elastase, neutrophil expressed)
- FAM222B (family with sequence similarity 222 member B)
- FES (FES proto-oncogene, tyrosine kinase)
- GBA1LP (glucosylceramidase beta 1 like, pseudogene)
- GFUS (GDP-L-fucose synthase)
- GMPPB (GDP-mannose pyrophosphorylase B)
- IFITM3 (interferon induced transmembrane protein 3)
- IFRD2 (interferon related developmental regulator 2)
- IL2RG (interleukin 2 receptor subunit gamma)
- INPP5E (inositol polyphosphate-5-phosphatase E)
- KIF21B (kinesin family member 21B)
- LYL1 (LYL1 basic helix-loop-helix family member)
- MACROD1 (mono-ADP ribosylhydrolase 1)
- MAN2C1 (mannosidase alpha class 2C member 1)
- MAP3K3 (mitogen-activated protein kinase kinase kinase 3)
- METTL22 (methyltransferase 22, Kin17 lysine)
- MGAM (maltase-glucoamylase)
- MGAT1 (alpha-1,3-mannosyl-glycoprotein 2-beta-N-acetylglucosaminyltransferase)
- MLF2 (myeloid leukemia factor 2)
- MLST8 (MTOR associated protein MLST8)
- MOSPD3 (motile sperm domain containing 3)
- MYH9 (myosin heavy chain 9)
- NAA10 (N-alpha-acetyltransferase 10, NatA catalytic subunit)
- NELFE (negative elongation factor complex member E)
- NFKBIA (NFKB inhibitor alpha)
- NGRN (neugrin, neurite outgrowth associated)
- NHERF1 (NHERF family PDZ scaffold protein 1)
- NMB (neuromedin B)
- NOC4L (nucleolar complex associated 4 homolog)
- NT5DC2 (5'-nucleotidase domain containing 2)
- PCBD1 (pterin-4 alpha-carbinolamine dehydratase 1)
- PEF1 (penta-EF-hand domain containing 1)
- PES1 (pescadillo ribosomal biogenesis factor 1)
- PGLS (6-phosphogluconolactonase)
- PHGDH (phosphoglycerate dehydrogenase)
- PIN1 (peptidylprolyl cis/trans isomerase, NIMA-interacting 1)
- PIP5K1C (phosphatidylinositol-4-phosphate 5-kinase type 1 gamma)
- PLGRKT (plasminogen receptor with a C-terminal lysine)
- PLK1 (polo like kinase 1)
- PPP1R14B (protein phosphatase 1 regulatory inhibitor subunit 14B)
- PRTN3 (proteinase 3)
- PTPN6 (protein tyrosine phosphatase non-receptor type 6)
- RAB4B (RAB4B, member RAS oncogene family)
- RHOG (ras homolog family member G)
- RRP9 (ribosomal RNA processing 9, U3 small nucleolar RNA binding protein)
- SAC3D1 (SAC3 domain containing 1)
- SCO2 (synthesis of cytochrome C oxidase 2)
- SEC61B (SEC61 translocon subunit beta)
- SF3B4 (splicing factor 3b subunit 4)
- SH3GL1 (SH3 domain containing GRB2 like 1, endophilin A2)
- SLC25A28 (solute carrier family 25 member 28)
- SLC2A4RG (SLC2A4 regulator)
- SLC39A4 (solute carrier family 39 member 4)
- SNAP29 (synaptosome associated protein 29)
- SNAPC4 (small nuclear RNA activating complex polypeptide 4)
- STXBP2 (syntaxin binding protein 2)
- TCIRG1 (T cell immune regulator 1, ATPase H+ transporting V0 subunit a3)
- TECR (trans-2,3-enoyl-CoA reductase)
- TIMM17B (translocase of inner mitochondrial membrane 17B)
- TMEM160 (transmembrane protein 160)
- TMEM177 (transmembrane protein 177)
- TRIM28 (tripartite motif containing 28)
- TRMT2A (tRNA methyltransferase 2A)
- UBE2M (ubiquitin conjugating enzyme E2 M)
- UQCRC1 (ubiquinol-cytochrome c reductase core protein 1)
- ZBTB48 (zinc finger and BTB domain containing 48)
